Set: GSE169155 1 V 0 ACETAMINOPHEN MOUSE
Species: Mus musculus
Database: Enrichr library RummaGEO DrugPerturbations 2025
Study: GSE169155
Set type: genes differentially expressed after treatment with a drug or compound
Resource: https://rummageo.com/

Up-regulated or higher (333):
Acer2, Actg1, Adamts14, Adamts15, Adamts1, Adcy1, Adgrf5, Adm, Adrb2, Ampd1, Ankrd33b, Apbb3, Aph1b, Apoa4, Arid5a, Arl2bp, Arl4a, Arl4d, Asap2, Asb7, Tat, Atg12, Atl2, Atp1b1, Atp6v0a1,
B3galt5, Baiap2, Baiap2l1, Bcl2l11, Bdkrb2, Bhmt, Bmp2k, Btc, Btg1, Btg2, Bzw2, Cabin1, Camk2b, Cc2d1b, Ccdc120, Ccdc186, Ccl17, Ccn2, Cd14, Cd28, Cd38, Cd93, Cdk17, Cdkn1a, Cebpb,
Cebpd, Cemip2, Cep85l, Chaf1b, Chd1, Chd1l, Chpf2, Ciapin1, Cib3, Clba1, Cldn14, Clec4e, Cnksr3, Cntrl, Col4a1, Cpeb2, Crcp, Cs, Csrnp1, Ctdp1, Ctnnal1, Ctps1, Ctsl, Ctss, Cyb5r2,
Cyth1, Daam2, Ddit4, Desi2, Dhcr7, Dot1l, Dppa5a, Dusp10, Dusp8, Dync1li1, Efr3b, Ell2, Ercc5, Esrp1, Etnk2, Ets2, Fam107a, Fam222a, Fbxo30, fh, Fnip1, Fosb, Fus, Fzd6, Gab2,
Gadd45a, Gadd45b, Gadd45g, Galnt2, Garin1a, Gata6, Gdap2, Gdf15, Gfi1, Golga5, Got1, Gpd2, Gprin2, Gpt2, Grb10, Grhl1, Gsk3b, Gtf2b, H1f1, H1f4, H3-3B, H3c13, Hapln1, Hcar2, Hecw2,
Hilpda, Hip1r, Hmcn2, Hmmr, Hmox1, Hspb8, Hspbap1, Ifnk, Ifrd1, Igfbp1, Il1r2, Il20rb, Impact, Inhbb, Irf2bp2, Itgb3, Itprip, Jam2, Jarid2, Kcnc3, Kctd5, Kdelr2, Kdm4a, KIAA0930, Klf4,
Kras, Lad1, Lama5, Layn, Lonrf3, Lpin3, Luzp1, Ly6k, Lyset, Mafk, Map3k1, Map3k13, Map3k14, Map3k6, Map3k8, Mat2a, Matn4, Mcf2l, Mdm2, Mfsd2a, Mideas, Midn, Mios, Mmp8, Mpp7,
Mppe1, Mpzl3, Mtnr1b, Mx1, Mxd3, Myh10, Myo18b, Myo1e, Myom3, Nacad, Nalcn, Nfil3, Nfkbib, Nmd3, Myc, Nr4a3, Nrbf2, Nrip1, Nt5dc3, Nufip1, Nup93, Nyap1, Or5a1, Osbpl11, Osmr,
Pcsk1, Pdk4, Pdlim1, Pdss1, Pear1, Pgd, Pgm1, Pgm3, Pi4k2a, Piga, Pim3, Plcb4, Plekhm2, Plin4, Plin5, Plk3, Plscr5, Plxnc1, Polq, Ppard, Ppfia3, Ppfibp2, Prkab2, Prrg4, Ptp4a1,
Ptpn2, Tns1, Rabgef1, Rabl3, Rapgef5, Rasgef1b, Rcan1, Retreg1, Rhbdf2, Rnf103, Zfp36, Rnf149, Rnmt, Rnps1, Rrm2, Rusc2, Sds, Sema4f, Septin11, Sesn2, Sgk1, SGO2, Sh3bp2, Shb, Sidt1,
Sik3, Skil, Slc10a2, Slc16a6, Slc19a2, Slc25a15, Slc25a22, Slc25a25, Slc25a51, Slc2a1, Slc30a1, Slc35a4, Slc38a2, Slc39a14, Slc43a3, Slc49a4, Slc5a8, Slc7a2, Slc7a6, Slco4c1, Smad1, Sowahb, Spen, Sprtn, Spsb1,
Sqstm1, Srrm4, Srsf3, Srxn1, Stard8, Synpo, Tac1, Taf1b, Taf7, Tamalin, Tbc1d2, Tcf23, Tekt4, Tex35, Thbd, Thbs1, Tiparp, Tlr4, Tmem62, Tmem87b, Tmprss2, Tnfrsf1b, Tnk2, Tor3a, Treh,
Trim72, Troap, Trp53inp1, Trpm6, Trpm8, Trub2, Tsga13, Ttll7, Tuba1c, Tubb1, Tubb3, Tubb6, Ubox5, Ucp2, Unk, Vcam1, Vopp1, Vsig4, Vwc2l, Vxn, Wbp1l, Wdr75, Wnt6, Xpnpep1, Zbtb10,
Zbtb21, Zbtb35, Zc3h12a, Zfand2a, Zfand4, Zfp746, Zmiz1, ZNF777

Down-regulated or lower (193):
Ccl27a, Cks1b, Apoa5, Dolk, Pcmtd1, Cish, Pde4a, Prss53, Tmem91, Angptl8, Mfhas1, Vegfb, Kdg4, Fn3k, Grhl3, Nek1, Mepce, Nlk, Espn, Alcam, Marcksl1, Rec8, Gon7, Ptcd2, Dcps,
Rufy3, Pik3c2b, Bcorl1, Hsd17b11, Efcc1, Ldlrad4, Chac2, Celf6, Ppp1r3e, Cep19, Gprin3, Nfix, Cd3g, Tmem229a, Zbtb12, Zbtb40, Apbb1, Igfals, Fam20c, Nsmce4a, Pir, Tmem179b, Alg10, Hook2, Prr18,
Pde5a, Rab3a, Mypop, Spry4, Anks4b, Kctd2, Cdk5rap1, Tbc1d13, Socs2, Deptor, Tk1, Btbd6, Dhrs11, Ngef, Pla2g6, Pbx1, Maz, Zdhhc18, Nrcam, Slc66a2, Xkr8, Cdk2ap2, Dand5, Zfp523, Mkks,
Repin1, Opalin, Mbnl3, Pdgfrl, Nme6, Tmem53, Vwce, Arap1, Pals2, Chst12, Frmd5, Madd, Gtf3a, Mogs, Mindy4, Lima1, Camk2n1, Kmt5a, Ralgps2, Fxyd1, Pdcd4, Derl2, Cbx3, Tmem134, Btbd2,
Fbxl8, Ypel3, Erln, Sh3yl1, B4galt5, Prkd3, Irf2bpl, Pgm2l1, Rassf7, Mtfp1, Lrrc66, Mcm10, Lipt1, Dixdc1, Kyat3, Gemin8, Ccdc22, Ncbp2, Rdx, Hsd17b6, Gna15, Lmln, Usp21, Cldn3, Pdcd2,
Tmed1, Fahd1, Tmt1b, Paqr7, Mov10, Cdk4, Map3k10, Elmo3, Zcchc24, Sox12, Wwc1, Tmem126b, Pvrig, Suds3, Foxa2, Pkp4, Csk, Rnf214, B9d2, Sac3d1, Erbb3, Marf1, Asap3, Pycr3, B4galt3,
Vps72, Banp, Chlsn, Rab20, Mrpl50, Terf1, Nmnat1, Mmp21, Sirt3, Slc17a2, Onecut1, Ankrd37, Cd96, Ctdsp1, ADH1C, Npepps, Mid1ip1, Cyp2u1, Sipa1l3, Zbtb45, Rbbp4, Tmem25, Slc9a2, Sh2d1a, Nectin2,
Fgfr2, Kank2, Thap2, Zfp239, Rps6ka1, Grb7, Rnf167, Adamts7, Lsm10, Cdc25a, Tfeb, Inhba, Rpp40, Zfp467, Trip4, Caln1, Bcar1, Gjb6
